# BRD-K90793170

Organism: Homo sapiens
Source: Harmonizome dataset LINCS L1000 CMAP Chemical Perturbation Consensus Signatures
Set type: small molecule perturbation
Association: gene-small molecule associations by differential expression of gene following small molecule perturbation
Measurement: gene expression by L1000 assay

Increased expression (250):
DET1 IL1B BMP2K RPL23AP7 KBTBD11 CDADC1 SLC2A3 EIF2D YARS2 LDLRAD4 SMURF2 SLC12A3 MINAR1 ESRRG HGF NRIP2 TOX GABRG2 AKT3 CA4 PDSS2 H2AZ1 CCDC82 KIF16B FLCN
NPHS2 AKR7A2 MICAL1 ANAPC13 FBXL14 MUC7 LHPP NDUFAF7 AMD1 KXD1 HEATR3 SMC5 WWOX BBOX1 SCN3A PCLO TZMP1 IL1RAPL1 KCNK12 PITX2 SRRD FAIM TTBK2 PIN4 TRADD
GALC TLN2 REXO2 TRHDE PRPS2 OLAH HTN1 QTGAL FYB1 CD28 SLC25A17 COQ7 KCNK3 RNPS1 APRT MYL9 MRPL46 FAM234B PROM1 CDKL1 H1-0 KARS1 PRG2 WBP11 FAM13A
WDR45B USP32P2 GNL3L HOXA7 APOBEC3B DNAJB14 SLC25A37 SMYD3 SCARF1 CYP17A1 CASD1 TXN2 NFE2L2 CBX7 CARD9 SVIL RGS5 ADM COTL1 FHIT PPP1R11 SLC22A11 CTBP1 HTN3 PRPSAP2
CLCN4 ATP5ME CUBN FUT8 HK2 PDGFD NELL1 GEMIN8 GLA MAK16 STAG1 RABGAP1L SLC22A2 STXBP2 TGFB1I1 LILRA2 SLC5A12 GYPC TRPM3 MAN1C1 DENND4A ZMYM2 TRIT1 SFI1 MGAT4C
UQCR11 IFT27 KL SATB1 ZBTB24 LLPH MRPS11 MRPS14 ESRRB LRIG2 GOLPH3L USP2 ALG13 SLC13A1 PLCL1 NOC3L SLC22A6 NLGN1 KCTD3 TMEM204 IGF2BP1 XPNPEP3 DRC8 FOXF1 SLITRK5
NR1D2 MSRA DCAF8 ECSIT FRMPD4 UMOD PPP1R15A C1orf21 P2RX1 FLT1 NXT2 MAGI2 TCTA SLC22A4 THSD7A VPS13A LCP2 SYDE1 SLC12A1 MAP3K20 ARHGAP21 KLF2 ATP8B4 AZGP1P1 AKAP10
ABLIM1 ICAM2 GSAP ETV3 KRT38 B9D1 TRPV5 TIMM13 STAB1 KRAS PPCDC PHAF1 SLC9A2 OLFML2A PDZK1IP1 RPS17 VEGFA WRNIP1 CHRM3 EDNRB MAGOHB TXNDC15 ICAM1 ZNF639 NECAB2
COX10 CEP83 ADAM22 CTSV PPM1E APTX SPRYD7 NAA80 TRIP4 MORF4L2 ODR4 CLCN5 LYRM1 SOCS5 SNRPA1 FGL2 LRRC17 URB2 HOMER2 TBX3 KCNJ2 RIC3 TAS2R9 IMPACT KIAA0319L
CD83 C1orf54 TBC1D15 CRACDL LAS1L CROCCP2 CRISP3 TLE1 PLEKHA5 TAF5L PLK2 SLC22A13 ZFAND6 STX8 ATF1 PHLPP2 SMPDL3A NAT8B DIPK1A SNU13 NR2F1 MED21 GREM1 GPN1 DNAJC28

Decreased expression (211):
SNED1, COPS8, FEZ1, ZC3H13, CTSD, ABCB4, HGD, ASF1B, NDUFV2, PRSS21, DLX5, PRSS22, CYP2E1, TNNI3, ZDHHC14, ELK1, PHKG2, BLMH, NAPG, TFF1, PHF10, GABPB1, MARCO, HSD17B1, HLA-DOB,
ZIM2, SLC25A20, FOXO1, HDAC1, SERPINA10, PLXNB1, ADAM28, C8B, PYGB, TP73, GLI3, HAL, SLC35C1, GTF3C5, GLO1, LTA, IL2, CD70, UNC93B1, SGK2, ESPL1, HSP90B2P, CES1, LIG1, CLK2,
RAB5IF, GPC1, KLK11, CYP4F12, RGS14, TOP6BL, RTCA, CCT6A, AMHR2, MICA, SNRNP200, PBRM1, GTF2H4, MTDH, TUBG1, TCL1A, FGF18, CFI, PSMD13, PRPF40A, PEX2, CLPTM1, TDO2, APOC3, ASCC1,
RCC1, LRRC42, ZNF629, MUC5B, CKAP5, COASY, KHDRBS1, DKKL1, PPP1R7, ATP6V1H, CDK5RAP2, PSMB1, DRC11, PADI1, IGFBP2, APOH, PSMD1, CLDN3, ST14, HTR3B, SSTR4, ABCD3, SF3B4, THEMIS2, HP,
SAMD9, RPL29, POLM, F5, C4BPB, PON1, SMARCA5, CEP250, BZW1, TFPT, GYS2, PLCG2, TRAM2, ZFTRAF1, PRRG3, SOX4, VCP, F2, C4BPA, BLTP2, ARL4D, BMX, CCR6, TSEN34, JPT2,
DAG1, DLX6, PPA1, PROSER1, SDHB, TRAF4, AKR1C2, IL10RB, HTATIP2, CSK, EFNB3, CBX1, YKT6, HOXD10, TMEM74B, PCDHGA9, MYL2, SEC24B, UNC119, CDT1, F7, CEP85, MBD2, RAE1, ULBP1,
DCAF15, GORASP2, MEN1, TNFRSF1B, KIFC1, ILKAP, CCT3, BAAT, PRPF31, COMP, TGM5, EDC3, TRPC4AP, ZDHHC13, MTCH2, MAVS, SIT1, CSNK2B, NECTIN2, ASAP3, ZNF337, TWSG1, PZP, CARD14, PSMC3,
PLA2G2A, RPL18, BMP7, ITGB3, PLXNA3, HSPB7, FUCA1, RPL19, PAK4, GNL2, RASSF7, HAMP, ZC3H3, SERPIND1, STUM, RAB3D, RNF146, RAB11FIP1, AKR1C1, ZNF606, PTPN14, APMAP, KLK13, ATOSB, ITIH3,
BAK1, CD1C, STARD7, RDH16, PIAS3, ENTPD6, TJP3, F11, PDE6G, CBR1, CLUHP3
